Gene list: BRD-K43654313
Species: Homo sapiens
Database: Harmonizome dataset LINCS L1000 CMAP Chemical Perturbation Consensus Signatures
Set type: small molecule perturbation
Association: gene-small molecule associations by differential expression of gene following small molecule perturbation
Measurement: gene expression by L1000 assay

Increased expression (242):
HS2ST1, GAA, KCTD9, GOSR1, YTHDC2, ZDHHC17, WWOX, MOB1A, EXOG, SLC30A10, LIMS1, OR1G1, CCL2, OXSR1, AHI1, MYO9A, CRYGB, A4GNT, TRIM33, NOVA1, TDG, EFNA1, RAB3GAP1, PHLPP2, STX2,
GCC2, OPRPN, BPNT1, PCSK5, MATN2, CILK1, MAN2B1, ADAMTS9, KAT2B, PIM1, TNXB, RBBP7, STXBP3, STEAP1B, PAFAH1B1, SEPTIN7, PLAGL1, BLVRA, NEK7, CLCN5, CD209, SFRP5, SLC6A2, MAP4K5, OR1E1,
NHLRC2, LRP4, PTBP2, USP6NL, MEAF6, PKNOX2, TAF1B, SI, CENPQ, CCDC47, DMXL1, H2BC11, TAAR5, CCDC93, MED1, MAT2A, PHF14, RBL1, CCL13, TGFBR3, KIF23, SNX29P2, CX3CL1, DENR, NR1H4,
OR2F2, RRP15, PHACTR2, TRIM9, DPY19L1, ENPP2, FBXO4, CYP2U1, SNX19, SECISBP2L, GFPT2, TWF1, SYNE2, COQ3, ACADS, CTNS, TUG1, NR5A2, C1QL1, PSIP1, NAP1L1, GNAT3, TBK1, KCNK13, MMP26,
LTB4R, KLHDC8A, ZC3H11A, SLC19A3, MAGEB1, TPH1, DPP8, PLK4, RBM28, CEP97, ZFYVE16, TNMD, C5orf15, CMA1, CFAP68, ZFAND6, DKC1, ANGPTL4, ZC3H14, ARL14, DDX5, TMEM165, MAGEA1, SYNRG, NCOA1,
SFPQ, CHST11, HNRNPR, ADAMTSL4, LAMA2, RALGAPA1, CHMP2B, TTC19, MMP16, DAB2, PRAME, EPO, LRRC36, DHX15, SCN9A, NGLY1, QSOX1, DDX17, OR11A1, ST8SIA1, LILRB5, DEK, ZNF451, ABCA8, BBS4,
RTCB, ITGA9, ANGPT2, CRYBG3, ZNF180, LTBP4, RAN, FER, CIB2, FBXW4P1, USP29, MSH4, KLK2, TMX4, NAALAD2, TTC23, PRDM4, GMFB, SRSF5, ENOSF1, SLC35F5, BUB3, C17orf75, GAD1, KCTD3,
RS1, MYO7B, STAG1, DMXL2, CDH9, MC3R, KCNK10, KIF11, NEUROG3, MTR, SLC2A4, PTPRH, GFM1, GATA4, CCDC121, PTPN2, QTRT2, TMPRSS2, PCNX4, C1QB, CD3E, UNC50, TTC28, SDF2, GOLPH3,
PROX1, VENTXP1, GPR132, HPSE2, DENND1B, HELLS, PHYH, FOXJ3, EDN3, IGF2BP3, TNFRSF4, YEATS4, ZNF654, C1QA, PDHA2, NR5A1, RAB5A, SMC5, ZNF236, GUSB, CNTRL, FAM111A, AACS, ALOX12B, PAX4,
TDRD1, PRSS16, CLPX, ZCCHC10, MYH4, SNCAIP, ADCY1, GRM7, ESRRB, CRYBB1, CRLF3, PER2, VPS13C, BTG4, MCMBP, MARK3, OR3A3

Decreased expression (221):
CBR1, HSP90B2P, ITGB5, STK25, RUVBL2, ASMTL, SEMA3F, ANAPC15, NCAPD2, KIT, STK16, THAP4, LPAR3, ICAM3, FTL, GM2A, GATA2, IFIT3, PPID, XAF1, IRF6, STX1A, NOC2L, RFC2, BCL11A,
FEV, PERP, BCS1L, RAB3D, C8orf44, UCHL1, TUBA4A, TALDO1, TRMT112, DDN, TMEM209, CTNNBIP1, TFAP2A, ETS2, EIF3I, CYP27A1, CHRNB1, S100A14, HLA-A, ESRP2, ZFTRAF1, RIPK4, FBXL18, OAS2, PAX8,
PPP1R7, MCF2L, MEF2C, MRPL44, CD48, LY86, DCAKD, ATF7IP, RIMBP2, CDK6, CRLF1, RRAGA, CCNB1IP1, QDPR, GSTP1, KLHL21, LYN, AKR1B1, NQO2, CEACAM6, IFIT1, SMU1, ADGRE3, DNAAF5, ISG20L2,
NCF1C, KCNA3, LINC00623, FKBP1B, NOP10, MYO1B, PHACTR1, CD207, FAT2, ATG7, NUP62, ASB6, FTH1, CHST15, ST6GALNAC2, NDUFA3, LILRA3, RTF2, HOXC10, ARPC1A, RBKS, ADCY9, FAM117A, SIRPB1, CASP1,
ZNRD2, RSAD2, RIC8A, CAPN1, ALDH1L1, PDE4DIP, S100A9, CLCA2, IFNB1, CHMP2A, KRT6A, LRRC47, KIAA0930, SNRPD2, MAL, SDC1, LAMTOR2, RUNX2, FBXL2, POLR2L, CD1D, TBC1D1, IFT88, RSL1D1, NDUFS8,
HRAS, SERPINE2, PYCARD, CASQ2, PTPRT, SSR3, DEAF1, P2RX5, SAMD9, MALT1, IFIT2, ACSM5, LHFPL6, GTF2F2, PCSK2, ANXA2, SLC29A2, CAPN10, GTF2IRD1, RPH3A, PHYHIP, GPX1, ELOB, JCAD, IFITM1,
SUGCT, THY1, RIGI, HDAC6, SEPTIN4, DEPTOR, ABCB6, CSTA, GUCY1A1, PIGQ, VPS51, FTCD, COPS8, DNAH7, APOBEC3G, HERC6, ART1, EPHA4, JAM3, GUK1, IER5, CDKL2, INTS11, BANF1, STAT2,
FZD4, GMDS, MTA2, NQO1, SELENOW, HSPA1A, MS4A1, PRSS23, NCLN, SLC3A2, ZNF408, KCNAB2, SP100, VRK3, MOCS3, COPS2, SLC41A3, NTHL1, HPCAL4, C2CD2, DFFA, CAMK2B, ALDH3A2, IGF2BP1, RPL18,
FUZ, MINDY2, SAC3D1, DOP1B, CFAP74, ADCY8, EI24, CTNND1, CD38, SH2B2, COPS7B, APOM, S100A8, PRRG4, UQCC1, UBAC1, GNB1, KCNJ14, RBM4B, IFIH1, NSUN5
